Gene list: CRCGN009_HEPG2_24H:I01
Species: Homo sapiens
Database: Harmonizome dataset Carcinogenome Chemical Perturbation Carcinogenicity Signatures
Description: disodium 4-amino-3-((e)-{4'-[(e)-(2,4-diaminophenyl)diazenyl][1,1'-biphenyl]-4-yl}diazenyl)-5-hydroxy-6-[(e)-phenyldiazenyl]-2,7-naphthalenedisulfonate 20.47 um perturbation at 24 h in HEPG2 (Carcinogenome)
Set type: small molecule perturbation
Association: gene-small molecule perturbation associations by differential expression of gene following small molecule perturbation
Measurement: gene expression by L1000 assay

Increased expression (33):
ABCC5 RRS1 MAP7 TGFBR2 CARMIL1 GPER1 CIAO3 P4HTM NSDHL HERC6 NOTCH1 PPARG CHN1 POLE2 SFTPB PEX11A MYLK NOSIP NR1H2 HSPA1A CXCR4 WDR7 ETS1 SLC27A3 MCM3
NOL3 CDPF1 CBR3 SNRPA PTK2 ZNF589 MBNL2 JADE2

Decreased expression (26):
ST6GALNAC2, LDHD, CCNB2, SLC35F2, PLK1, C2CD5, TARBP1, GTPBP8, PCK2, PCNA, PLEKHJ1, IARS2, ADI1, RALA, NRIP1, GNAS, ATP6V1D, PSRC1, MAPK13, CHMP4B, IL4R, YTHDF1, ZNF586, RGS2, CSK,
CMC2
